# Tirabrutinib (hydrochloride)_HCT15

Organism: Homo sapiens
Source: Harmonizome dataset Tahoe Therapeutics Tahoe 100M Perturbation Atlas
Set type: drug perturbation
Association: gene-drug perturbation associations by differential expression of gene following drug perturbation
Measurement: gene expression by RNA-seq

Tirabrutinib (hydrochloride) perturbation in HCT15 cell line (Tahoe Therapeutics)

Increased expression (100):
HSPA5, EEF2, GBE1, HSP90B1, AHNAK, P4HB, GOLGA4, MYH9, CANX, BNIP3L, HSP90AB1, HDLBP, INTS6, SLC2A3, SPTAN1, PLEC, RNMT, ERO1A, DDIT4, PFKFB3, TTC3, PLOD2, P4HA1, FTH1, SRP54,
ZNF638, GOLGA2, DNAJC3, EIF1, HIVEP2, BHLHE40, BTBD9, PDIA4, TMED2, TNKS, PPP1R15A, HSPA8, COPA, NUP58, CCDC47, DSPP, ARFGEF3, VEGFA, EEF1A1, RUNX1, KRT18, ARCN1, SUCO, FOXO3, ERRFI1,
USP37, TAF15, MIMS1, HOOK2, OGA, GOLGB1, ZC3H11A, GFPT1, TM9SF2, AGAP1, EGLN1, FDPS, EIF4B, SFXN1, COPB1, NPM1, EIF4A2, TMF1, PGM3, TLN1, RNF24, WDR45B, CALR, CFAP96, TNIP1,
DDX3Y, PTGES2, RYBP, SEC24A, TFRC, AKAP9, KDM3A, RPL3, HELZ, ZSWIM6, UBR4, BTAF1, TRPM7, CTBP2, TMTC2, RSL1D1, HERC3, KIAA1217, PFKP, TNFRSF10D, ASPH, PJA2, YEATS2, SFTPA2, EPRS1

Decreased expression (100):
GAPDH, PTMA, TMSB10, HSP90AA1, FAT1, MT2A, RPL35A, POTEF, RPS8, RPS6, TPT1, TUBA1B, ACTG1, NFAT5, ENO1, S100A9, MKI67, RPLP1, PKM, HMGA1, RPS19, NUCKS1, RPLP2, NQO1, RPLP0,
TPI1, TOP2A, TPM4, S100A10, RPS3, CENPF, RPS24, KTN1, PFN1, EGR1, EIF5B, PHLDA1, KPNB1, RPS21, RPS23, TENM3, RPS25, RPL5, RPL26, RBM25, NOP58, SERPINB1, RPL31, HMGB1, SERBP1,
RPL23, EZR, EPCAM, PABPC1, RPL9, CBX3, RPL37A, RPS14, RPS29, APBB2, S100A6, RACK1, DLG1, KRT19, RPL32, PRDX2, RPL34, SMC4, RPS13, RPL36A, RPS16, PARD3, MYL12B, TXNRD1, FHIT,
PERP, SRSF11, HNRNPA2B1, UBE2D3, RPL36, DEK, RPS15, RPL8, KLF6, PA2G4, PTBP3, IFITM3, TUBB4B, RPL30, RPS12, RPL37, HLA-A, FTL, RPS27A, ERBIN, RPS17, RPL18, RHOA, TOP1, LDHB
